# CPC020 A549 6H-dexamethasone-10.0

Organism: Homo sapiens
Source: Enrichr library LINCS L1000 Chem Pert
Set type: genes differentially expressed after treatment with a drug or compound
Resource: https://clue.io/

Up-regulated or higher (79):
ERG28, FRZB, TMCC1, DUSP14, AKAP1, RAB27A, NRIP1, TSPAN3, CREBBP, SLC5A6, TRPV6, BTBD2, ARID5B, OR10J1, DNASE2, ATF5, LPCAT4, EGFR, ABI2, TRIM13, GLP2R, FLJ42627, DNAAF2, NUP133, IL16,
UBR7, LAP3, KDM4C, ATP8A1, DYRK1B, HTR2C, ADRA1A, PLS1, NOC2L, BRAP, CCN2, ATOSB, GYPA, ARFIP1, EPS15, AK5, SLC35A1, METTL4, C11orf71, KIF17, CD24, ASB4, ALDOB, B9D2, NPHP4,
ETF1, ZNF451, CD84, ADH5, PREPL, CCDC59, RPAP1, IFNA2, CCNB2, HS3ST3A1, TIPARP, GNG5, FYN, EHD2, CLN3, ABHD2, SORBS3, NRP1, ACOT7, PRCP, APOBEC3A, CYP1A2, APOBEC3B, AURKA, PSMD9,
RAB15, LGI1, ADA, GNAT1

Down-regulated or lower (59):
ABCA5, ABCA6, ABCC6, ADI1, AFM, AKT1, ANK2, ANKRA2, ATAD2, BAMBI, BCAP29, BCL2L10, C2CD2L, CALY, CARMIL1, CCL5, CD7, CDKN2D, CIB2, CLEC11A, COPS7B, DHRS12, DMP1, EHMT1, FDFT1,
FEZ2, GABRA4, GAPDH, GBX2, GDPD5, GPC4, GPD2, H2BC8, HSP90B1, HSPA13, IL6ST, INF2, ITGB2, JPT2, KCNJ12, LSM14A, NPM1, NPR2, NUP62, PPP2R5D, PPWD1, PROS1, PRPF18, RAC2, SH3BP5,
SMC1A, SULT1E1, TAF1D, TBC1D31, TRAPPC13, TXNRD1, UBE3C, UGCG, XBP1
